Set: TGF-beta_mouse_embryonic fibroblasts_GDS4898_ligand:244
Species: Mus musculus
Database: Enrichr library Ligand Perturbations from GEO
Study: GDS4898
Set type: genes differentially expressed after treatment with a ligand
Resource: http://www.ncbi.nlm.nih.gov/geo/

Up-regulated or higher (161):
1700009N14Rik, Tcim, Stk26, Coxfa4l3, Acsl4, Acta1, Actg2, Adgra1, Adora2b, Adss1, Akr1b8, Angpt4, Ankrd1, Ap1s2, Arg1, Avpr1a, Bcat1, Bmper, Btg2, Ccbe1, Ccdc68, Cd24a, Cd38, Cd40, Cd53,
Cdh10, Ch25h, Chrnb1, Chst11, Cma2, Cmah, Cnn1, Col10a1, Cp, Crabp2, Crispld2, Crmp1, Csn3, Cth, Ctla2a, Ctsc, Cxcl14, Cxcr6, Cyria, Dgkk, Dhrs3, Dok5, Dusp14, Dusp4, Dysf,
Eda2r, Enah, Etfbkmt, F11r, F2rl1, Fam20a, Fap, Fez1, Fibin, Gabrb1, Gadd45a, Gadd45g, Gask1b, Gdpd1, Gng11, Gpr149, Gpr176, Gzmd, H60a, Has2, Herc3, Hk2, Hmgcll1, Htr1b, Htr2b,
Ier3, Ifi205, Il2rg, Il4ra, Il6, Itga4, Itga7, Jade1, Kcnj15, Kcnma1, Kcnmb1, Kif26b, Lgr6, Lncenc1, Lrrc15, Lrrc32, Mamdc2, Map3k7cl, Mcam, Mcpt8, Mfap3l, Mmp10, Mmp13, Mmp3, Moxd1,
Nabp1, Nes, Nfkbiz, Nnat, Nupr1, Olr1, Parvb, Pde8b, Pdgfa, Pim1, Pkp2, Pla1a, Pla2g4a, Pla2g7, Plin2, Pmaip1, Ppbp, Ppm1j, Prg4, Ptgs2, Ptprn, Pvr, Rarb, Rdh10, Rftn1,
Rgs16, Rida, Scn7a, Sdf2l1, Sema7a, Serinc2, Siglecg, Sinhcaf, Slc35g2, Smim3, Specc1, Sphk1, Spp1, Spred3, Spry3, Steap1, Tagln, Tcfl5, Tec, Tes, Tfec, Tfpi2, Tfrc, Tgm2, Tinagl1,
Tmeff1, Tnfrsf11b, Tnfrsf21, Tnfrsf23, Tnfsf18, Tppp3, Tuba4a, Uchl1, Uck2, Wnt9a, Zdhhc2

Down-regulated or lower (439):
Dipk2a, Ecrg4, 2310067E19Rik, Mir99ahg, Armh4, 4930523C07Rik, Smim48, Abca9, Abi3bp, Ace, Adamts15, Adamts17, Adamts2, Adamts3, Adamts9, Adamtsl3, Adamtsl4, Adgrg2, Adgrl3, Adh1, Aff2, Aff3, Agtr1a, Agtr2, Akr1c14,
Alms1, Angptl1, Ankrd29, Anpep, Aoc3, Apod, Apol9b, Aqp1, Ar, Arhgap20, Arhgap32, Arsi, Aspm, Asxl3, Atoh8, Atp1b1, Auts2, AW551984, BC023105, Bicc1, Bmp2, Boc, Bst2, C1qtnf3, C1qtnf7,
C1ra, C1rb, C1s1, C3, C4b, C77370, Cacna2d3, Cacnb4, Cadm2, Calml4, Capn6, Ca9, Carns1, Cbr2, Ccdc3, Ccl11, Ccn3, Ccn5, Cd34, Cd96, Cdc42ep3, Cdh6, Cdh8, Cdkn1c, Cdkn2c,
Cdon, Cenpf, Cfb, Chrdl1, Clca1, Clca2, Clec11a, Clec14a, Clec3b, Clmn, Clu, Cmpk2, Col14a1, Col6a2, Col6a3, Col8a2, Comp, Cpxm1, Cpxm2, Cpz, Crispld1, Csprs, Cxcl10, Cxcl15, Cybrd1,
Cyp2f2, D230041D01Rik, Ddx60, Deptor, Dhx58, Dipk1a, Dlg2, Dlk1, Dner, Dock10, Dpt, Dtx3l, E330013P04Rik, Ebf1, Ebf3, Ecm2, Eeig1, Efna1, Egfl6, Eln, Enpp2, Enpp3, Epas1, Epha4, Epyc,
Erg, Etl4, Eya1, Eya4, Fbln7, Fbxl7, Fgf10, Fgfr2, Fmnl2, Fmo1, Fmod, Fndc1, Foxp2, Fras1, Frem1, Fxyd1, Fzd4, Fzd8, Gabrb2, Galnt13, Galnt9, Gas1, Gas2, Gas6, Gask1a,
Gbp11, Gbp2, Gbp3, Gbp6, Gbp7, Gbp9, Gdap10, Gdf10, Gfra2, Ggt5, Gli2, Glt8d2, Gm12250, Il11ra3, Gm4841, Iigp1c, Gpc3, Gpm6b, Gpr155, Gpsm2, Grid2, Grik5, Grin3a, Gsta4, Gstm1,
Gstt1, H1f1, H2-Q5, H2-Q6, H2-T23, Hapln1, Herc6, Hmcn1, Hpgd, Hpse, Hpse2, Htra3, Ifit3b, Id2, Id4, Ifi203, Ifi27l2a, Ifi35, Ifi44, Ifi47, Ifih1, Ifit1, Ifit3, Igf1, Igfbp2,
Igfbp4, Igfbp5, Igsf10, Iigp1b, Il17d, Irf7, Irgm1, Irgm2, Isg15, Islr, Itga8, Itih5, Itm2a, Kazald1, Kcnd2, Kcne5, Kcnt2, Kctd1, Kctd12, Kera, Kif23, Kitl, Klf12, Klhl29, Knl1,
Kynu, L1cam, Lbp, Ldb2, Ldlrad3, Lgals3bp, Lgals9, Lgr5, Lpl, Lrrn3, Lrrtm3, Lum, Mafb, Magee2, Mamstr, Map2k6, Mc4r, Mcc, Mdk, Megf6, Meox2, Mest, Mfap2, Mfap4, Mir15a,
Mir181b-1, Mir365-1, Mir675, Mir99a, Mirlet7c-1, Mki67, Mme, Mmp16, Mrgprf, Map7d3, Mx1, Mx2, Mylk, Nampt, Ncam2, Ndnf, Ndrg1, Ndst3, Ndst4, Negr1, Neil3, Nfia, Nfib, Nid2, Nkx3-2,
Nlgn3, Nmi, Npnt, Npr3, Nrbp2, Nrk, Ntng1, Oas1a, Oas1b, Oas2, Oasl1, Oasl2, Olfml1, Olfml2a, Olfml2b, Omd, Osr2, Palmd, Pamr1, Parp12, Parp14, Pcdh17, Pcp4l1, Pde3b, Peg10,
Penk, Phex, Phf11d, Phxr4, Plac8, Plac9, Plcb1, Plcxd2, Plec, Plekha4, Plpp3, Plppr1, Plppr4, Plscr2, Podn, Pparg, Ppp1r3c, Prelp, Prlr, Prokr1, Prr16, Prrg1, Prrg3, Prrx2, Psmb8,
Psmb9, Ptchd1, Ptn, Ptprd, Rab3il1, Rarres1, Rarres2, Rassf2, Rassf9, Raver2, Rerg, Rnf144a, Rnf213, Rnf39, Robo2, Ror1, Rsad2, Rspo2, Rtl3, Rtp4, Samd9l, Samhd1, Scara3, Scara5, Scrg1,
Scrn1, Scube3, Sema3d, Sema5a, Serpinb8, Serping1, Sesn1, Sfrp1, Sfrp2, Sgcd, Six1, Slc10a6, Slc14a1, Slc16a7, Slc1a3, Slc1a5, Slc24a3, Slc27a3, Slc27a6, Slc29a1, Slc2a12, Slc40a1, Slc5a3, Slc9a9, Slfn8,
Slitrk2, Smarca1, Smoc1, Sncaip, Sorbs2, Sorl1, Sp100, Spon2, Srpx, Ssc5d, Stat1, Stat2, Stc1, Steap3, Steap4, Susd2, Svep1, Svil, Syne3, Tbx4, Tcf7l1, Tek, Tent5a, Tet1, Tgfbi,
Tgtp1, Thbs4, Tnfaip8l3, Tlr3, Tmem26, Tmtc2, Tnfsf10, Tnmd, Tnn, Tor3a, Tox, Trabd2b, Tril, Trim12a, Trim21, Trim30a, Trim30d, Trim34a, Trps1, Tslp, Tspan18, Ube2l6, Unc5c, Usp18, Vasn,
Vegfd, Vipr2, Vstm4, Wfdc17, Wnt16, Wnt2, Xaf1, Xpnpep2, Zbp1, Zdhhc15, Zfhx4, Zfp185, Zfp521, Zim1
